Crizotinib (hydrochloride)_LOX-IMVI
Homo sapiens, Harmonizome dataset Tahoe Therapeutics Tahoe 100M Perturbation Atlas

Crizotinib (hydrochloride) perturbation in LOX-IMVI cell line (Tahoe Therapeutics)

Set type: drug perturbation
Association: gene-drug perturbation associations by differential expression of gene following drug perturbation
Measurement: gene expression by RNA-seq

Increased expression (100):
- HNRNPA1 (heterogeneous nuclear ribonucleoprotein A1)
- PABPC1 (poly(A) binding protein cytoplasmic 1)
- VIM (vimentin)
- MYH9 (myosin heavy chain 9)
- AKAP12 (A-kinase anchoring protein 12)
- FLNA (filamin A)
- PPP1R15A (protein phosphatase 1 regulatory subunit 15A)
- VCL (vinculin)
- PLOD2 (procollagen-lysine,2-oxoglutarate 5-dioxygenase 2)
- HDAC9 (histone deacetylase 9)
- NEDD4L (NEDD4 like E3 ubiquitin protein ligase)
- MSN (moesin)
- TXNRD1 (thioredoxin reductase 1)
- ERRFI1 (ERBB receptor feedback inhibitor 1)
- JMJD1C (jumonji domain containing 1C)
- EXT1 (exostosin glycosyltransferase 1)
- SMURF2 (SMAD specific E3 ubiquitin protein ligase 2)
- EEF2 (eukaryotic translation elongation factor 2)
- MAP4K4 (mitogen-activated protein kinase kinase kinase kinase 4)
- BCAR3 (BCAR3 adaptor protein, NSP family member)
- PPP3CA (protein phosphatase 3 catalytic subunit alpha)
- PALM2AKAP2 (PALM2 and AKAP2 fusion)
- MARCHF4 (membrane associated ring-CH-type finger 4)
- EIF4B (eukaryotic translation initiation factor 4B)
- MCL1 (MCL1 apoptosis regulator, BCL2 family member)
- HSPA8 (heat shock protein family A (Hsp70) member 8)
- FRMD6 (FERM domain containing 6)
- HSP90AB1 (heat shock protein 90 alpha family class B member 1)
- DDAH1 (dimethylarginine dimethylaminohydrolase 1)
- YES1 (YES proto-oncogene 1, Src family tyrosine kinase)
- ETS1 (ETS proto-oncogene 1, transcription factor)
- ARGLU1 (arginine and glutamate rich 1)
- LIMA1 (LIM domain and actin binding 1)
- DYNC1H1 (dynein cytoplasmic 1 heavy chain 1)
- ANKRD28 (ankyrin repeat domain 28)
- CD163L1 (CD163 molecule like 1)
- RB1CC1 (RB1 inducible coiled-coil 1)
- APLP2 (amyloid beta precursor like protein 2)
- TEAD1 (TEA domain transcription factor 1)
- HIVEP2 (HIVEP zinc finger 2)
- ASPH (aspartate beta-hydroxylase)
- NAV3 (neuron navigator 3)
- HP1BP3 (heterochromatin protein 1 binding protein 3)
- KISS1 (KiSS-1 metastasis suppressor)
- ASAP1 (ArfGAP with SH3 domain, ankyrin repeat and PH domain 1)
- KLF7 (KLF transcription factor 7)
- RPL4 (ribosomal protein L4)
- NPM1 (nucleophosmin 1)
- HMGA2 (high mobility group AT-hook 2)
- RASSF8 (Ras association domain family member 8)
- PLEC (plectin)
- EIF4G1 (eukaryotic translation initiation factor 4 gamma 1)
- SPRED1 (sprouty related EVH1 domain containing 1)
- NPC1 (NPC intracellular cholesterol transporter 1)
- TFPI (tissue factor pathway inhibitor)
- CALD1 (caldesmon 1)
- EIF3A (eukaryotic translation initiation factor 3 subunit A)
- ITPRID2 (ITPR interacting domain containing 2)
- PRRC2B (proline rich coiled-coil 2B)
- CORO1C (coronin 1C)
- MOK (MOK protein kinase)
- DSCAM (DS cell adhesion molecule)
- RPL7 (ribosomal protein L7)
- KPNA4 (karyopherin subunit alpha 4)
- MACF1 (microtubule actin crosslinking factor 1)
- SLC20A2 (solute carrier family 20 member 2)
- TLE4 (TLE family member 4, transcriptional corepressor)
- ACTR3 (actin related protein 3)
- CDK17 (cyclin dependent kinase 17)
- DGKD (diacylglycerol kinase delta)
- TRIM44 (TRIM family member 44)
- BRD2 (bromodomain containing 2)
- HAS2 (hyaluronan synthase 2)
- EEF1G (eukaryotic translation elongation factor 1 gamma)
- SFPQ (splicing factor proline and glutamine rich)
- SERINC1 (serine incorporator 1)
- RTN4 (reticulon 4)
- SRRM2 (serine/arginine repetitive matrix 2)
- AKT3 (AKT serine/threonine kinase 3)
- HNRNPA2B1 (heterogeneous nuclear ribonucleoprotein A2/B1)
- SAMD4A (sterile alpha motif domain containing 4A)
- MCTP1 (multiple C2 and transmembrane domain containing 1)
- NACA (nascent polypeptide associated complex subunit alpha)
- CASP4 (caspase 4)
- ADAM19 (ADAM metallopeptidase domain 19)
- TOP1 (DNA topoisomerase I)
- TPM3 (tropomyosin 3)
- EPB41L2 (erythrocyte membrane protein band 4.1 like 2)
- ACTN1 (actinin alpha 1)
- RPS18 (ribosomal protein S18)
- GDI2 (GDP dissociation inhibitor 2)
- RAB7A (RAB7A, member RAS oncogene family)
- BACE2 (beta-secretase 2)
- WWTR1 (WW domain containing transcription regulator 1)
- RPL3 (ribosomal protein L3)
- PLS3 (plastin 3)
- GLS2 (glutaminase 2)
- JARID2 (jumonji and AT-rich interaction domain containing 2)
- AATF (apoptosis antagonizing transcription factor)
- SH3RF1 (SH3 domain containing ring finger 1)

Decreased expression (100):
GAPDH TMSB10 ACTG1 HSP90B1 SLC8A1 HSPA5 FTL GPC6 PTK2 PTMA NDRG1 PLEKHA5 ADAMTS6 TRIO RPS6 EGR1 FOXP1 PRKG1 PARD3 RPL35A RPLP1 CDH13 SDCCAG8 ANXA2 HSP90AA1
MT2A TPT1 P4HA1 APBB2 NAP1L1 NALF1 ZNF292 KIAA1549L RPS19 PBX3 PHACTR1 KCNMA1 RPS8 NAV1 GNAS RPS25 WSB1 LPP RPL34 RPL36 RBMS3 MAP4K5 SAMD3 TANC2 MARCKS
NTM TRPS1 RPL12 RPS20 RIGI ERO1A RPL37A IER3 POTEF SUPT3H PDE4D FNDC3B RPL28 SSH2 RPL32 RPL5 KMT2E MAP4 IFI16 TMPRSS15 KCNQ5 IMMP2L RPS24 RPLP2 MBD5
EFNA5 DPYD PDIA3 RPL23 RUNX1 POLR2A DYRK1A TBL1XR1 AHNAK RPS13 HMGA1 RAB1A SERPINE1 RPS21 ITGB1 RBPJ HSPD1 NUCKS1 NAMPT RYBP ATXN1 RACK1 LIMCH1 RAD51B EXOC4
